# CPC004 HCC515 6H-budesonide-10.0

Organism: Homo sapiens
Source: Enrichr library LINCS L1000 Chem Pert
Set type: genes differentially expressed after treatment with a drug or compound
Resource: https://clue.io/

Up-regulated or higher (106):
APBA1 ANPEP FLT1 RREB1 DPT KIAA0509 YRDC RNF34 GMFB AMDHD2 TRIM13 HNRNPH2 ANO3 IQSEC3 HBS1L OR10J1 CYP1A2 ANXA7 INPP5B PKLR LGI1 ITGB4 DAPK1 GFI1 CTSE
ADA SOX11 ARID5B CACNA1I IDH2 EHD2 CYTH1 INVS EID1 DEFB1 RNH1 BTBD2 PCM1 IRF5 SMNDC1 NOX1 TIPARP LAP3 FRZB AK5 ARFIP1 ZWINT HS3ST3A1 ABHD2 IL16
LIMK2 COL4A3 GLP2R CHAC1 ADGRG1 CPSF7 REEP4 C11orf71 NPAS2 NPEPL1 AAGAB NHLRC2 CAPZA2 ASB4 FBXO21 ADAP1 RAP2A APOOL FAH MAP7D1 KIF1B EDA2R CUL9 GNA15 KDM4C
CCNB2 RPA1 NTRK3 ATF7IP AURKA FRMPD1 BIRC3 GIT2 ADRA1A COPZ2 PRCP WIPF2 WNT7A CEP135 H4C4 LARP1 BCAT2 ACAA2 WSB2 HFE CCDC59 NPBWR2 ERG CYP2E1 AP1M2
NQO2 BTF3P11 IFT74 PPP1R14B ATF4 PRDX1

Down-regulated or lower (56):
- PKP3 (plakophilin 3)
- ZSCAN16 (zinc finger and SCAN domain containing 16)
- ZNF783 (zinc finger protein 783)
- ZNHIT2 (zinc finger HIT-type containing 2)
- AGPAT1 (1-acylglycerol-3-phosphate O-acyltransferase 1)
- GPLD1 (glycosylphosphatidylinositol specific phospholipase D1)
- XBP1 (X-box binding protein 1)
- AMACR (alpha-methylacyl-CoA racemase)
- ZZEF1 (zinc finger ZZ-type and EF-hand domain containing 1)
- CDHR1 (cadherin related family member 1)
- ZSCAN12 (zinc finger and SCAN domain containing 12)
- ZYX (zyxin)
- FDFT1 (farnesyl-diphosphate farnesyltransferase 1)
- GLRX (glutaredoxin)
- CA14 (carbonic anhydrase 14)
- ABCA6 (ATP binding cassette subfamily A member 6)
- ATAD2 (ATPase family AAA domain containing 2)
- CARMIL1 (capping protein regulator and myosin 1 linker 1)
- ABCB6 (ATP binding cassette subfamily B member 6 (LAN blood group))
- ATN1 (atrophin 1)
- ALDH18A1 (aldehyde dehydrogenase 18 family member A1)
- ABCA5 (ATP binding cassette subfamily A member 5)
- GABRG2 (gamma-aminobutyric acid type A receptor subunit gamma2)
- GRN (granulin precursor)
- JPT2 (Jupiter microtubule associated homolog 2)
- ERLIN1 (ER lipid raft associated 1)
- ATP6V1C1 (ATPase H+ transporting V1 subunit C1)
- NR3C1 (nuclear receptor subfamily 3 group C member 1)
- F7 (coagulation factor VII)
- TFAP2A (transcription factor AP-2 alpha)
- CHD5 (chromodomain helicase DNA binding protein 5)
- CCHCR1 (coiled-coil alpha-helical rod protein 1)
- CLDN7 (claudin 7)
- ZNF79 (zinc finger protein 79)
- CMAS (cytidine monophosphate N-acetylneuraminic acid synthetase)
- ATXN7L1 (ataxin 7 like 1)
- RAC2 (Rac family small GTPase 2)
- OGFRL1 (opioid growth factor receptor like 1)
- GOLGA2 (golgin A2)
- BTN2A2 (butyrophilin subfamily 2 member A2)
- ANXA11 (annexin A11)
- H2BC8 (H2B clustered histone 8)
- HFE (homeostatic iron regulator)
- SPAG7 (sperm associated antigen 7)
- BHLHE40 (basic helix-loop-helix family member e40)
- NQO1 (NAD(P)H quinone dehydrogenase 1)
- CLEC2B (C-type lectin domain family 2 member B)
- HOMER2 (homer scaffold protein 2)
- OLFML2B (olfactomedin like 2B)
- DUOX2 (dual oxidase 2)
- ALX3 (ALX homeobox 3)
- SYK (spleen associated tyrosine kinase)
- ATP2C1 (ATPase secretory pathway Ca2+ transporting 1)
- ZNHIT6 (zinc finger HIT-type containing 6)
- PTGES (prostaglandin E synthase)
- BCR (BCR activator of RhoGEF and GTPase)
